Organism: Homo sapiens
Source: Enrichr library LINCS L1000 Chem Pert Consensus Sigs
Set type: genes differentially expressed after treatment with a drug or compound
Resource: https://maayanlab.cloud/sigcom-lincs/#/Download

Up-regulated or higher (243):
ABCC5, ACAT2, ADH5, AKIRIN1, AKR1B10, AOC1, AP1S2, APOBEC3B, ARF4, ARMCX1, ARMCX2, ARPP19, ASNS, ASPN, ATG5, ATP2B1, AURKB, BEX3, BEX4, BNC2, BTG3, C1QTNF3, CA2, CADM1, CADPS2,
CBR3, CCNG1, CD27, CDC25B, CDK4, CGRRF1, CLEC2B, CLNS1A, CLTB, COL14A1, COL16A1, COPS2, COPS7A, CPA3, CREB3L1, CRK, CSRP1, CST3, CSTB, CTSE, CTSH, CTSS, CXCL14, DACT1, DAZAP2,
DCK, DCLRE1C, DCPH1, DHRS2, DIAPH2, DUOX2, DUSP2, DUSP4, DUT, EGR2, EGR3, EHD4, ELP1, EMP2, ENO2, ENPP1, ESR1, EVI2A, FAM162A, FASTKD5, FBXL12, FBXL7, FBXW7, FHL2, FOSL1,
FOSL2, FOXG1, FST, FUT8, GALNT6, GATA3, GDE1, GDI2, GGH, GLTP, GNAS, GPC4, GPNMB, GPR137B, GPR183, GREM1, GTPBP8, HERC6, HK2, HOMER1, HSPA14, IFI16, IFI27, IFI44, IFI44L,
IFIT1, IFIT3, IL1RN, IMP3, IPCEF1, ISG15, ISG20, ITPR1, JCHAIN, JMJD6, JOSD1, JUNB, KCNJ15, KCNS3, KIF5B, LAMP3, LCMT2, LEFTY1, LIMA1, LPAR6, LPXN, LY96, LYPD3, LYZ, MAP4K4,
MAPK6, MARCKS, MARCKSL1, MAST4, MCL1, MECOM, MED6, MKNK2, MNAT1, MOAP1, MT1E, MT1F, MTF2, MX1, MYLIP, NCK1, NECAP1, NELL2, NGRN, NOP10, NPC2, NPM1, NR3C2, NR4A1, NR4A2,
NREP, NSA2, NSG1, NUSAP1, OAS2, OXA1L, PAK1, PAN2, PHB2, PHYH, PI3, PKM, PLEKHA5, PLSCR3, POLD4, PPP2R3A, PRDX2, PSME2, RAB17, RAB32, REG1A, RMND1, RNF128, RNF7, RPL36,
RPL36AL, RPP14, RPP38, RPS27L, RSL1D1, RSL24D1, RUFY3, SCG5, SCNN1A, SDC2, SEMA4C, SEPHS1, SERF2, SERPINI1, SEZ6L2, SGK1, SH3BGRL3, SHMT2, SIX1, SLC2A10, SLC44A4, SMAD1, SNAP23, SPINK1, SPINK5,
SPRR1A, SPRR1B, SPRR3, SRP14, STAP2, STXBP6, SULT1C2, TCEAL9, TCN1, TENT5A, TFF1, TIGAR, TIMM9, TLE5, TMEM45A, TMPRSS4, TNFSF13, TOMM34, TOX3, TSPAN1, TSPAN8, TSPYL1, TSPYL4, TTC19, TXNDC9,
TYRP1, UBQLN2, UGT2B15, UGT2B17, USP7, VILL, WIPI1, YIPF5, YWHAB, YWHAE, ZBTB1, ZC2HC1A, ZDHHC7, ZG16, ZMAT3, ZNF106, ZNF12, ZNF32

Down-regulated or lower (246):
ABCC3, ACKR1, ACSL1, ADAM9, ADAMTS1, ADIPOQ, ADIRF, ADM, AGT, ALDH5A1, ANGPTL4, ANXA13, ANXA2, APOD, AQP1, ARHGAP29, ARID4B, ASS1, ATP1A2, AZGP1, BANK1, BBOX1, BCL11A, BGN, BPGM,
C1QA, C1QB, C1QL1, C1S, C3, C6, CALB2, CASP7, CAST, CAV1, CAV2, CCDC86, CCL19, CCNA1, CD14, CD38, CD81, CDA, CEBPD, CHI3L1, CHI3L2, CHRDL1, CHST15, CLIC4, CLU,
CNOT4, CNPY3, COBL, COCH, CP, CPM, CRISPLD2, CRYAB, CST7, CTSG, CTSW, CXCL13, CXCL5, CYBA, DEPP1, DNAAF5, DNAJB4, DPY19L1, DPYSL2, DSP, EFEMP1, EFHD1, EFNA1, EFNB2, EIF1AY,
EIF2AK1, ELOVL5, EMP1, EPCAM, EPHX2, EPN2, FABP4, FAIM, FASN, FBN2, FGL1, FHL1, FKBP5, FMO2, G0S2, G6PD, GABRP, GADD45B, GALNT7, GDPD5, GFAP, GLA, GLUD1, GNLY, GPX3,
GTF3A, GUSB, GZMB, HHEX, HMGCS1, HSPB8, ID4, IGF2BP3, IGFBP1, IGFBP2, IGFBP4, IKZF1, INHBB, IRS2, ITGB4, JUP, KANK1, KANK2, KCTD12, KLF9, KLK10, KLK11, KLK2, KLK5, KLK6,
KLRK1, KRT15, KRT18, KRT19, KRT23, KRT7, KRT81, LAT2, LCN2, LEPR, LMO3, LPL, LTF, MAGEA12, MAGEA3, MAGEA6, MAGEB2, MAOB, MARCO, MAST2, MGP, MIPEP, MMP7, MRPS16, MTA1,
MTCL1, MTUS1, MYBPC1, NAMPT, NBEA, NEDD9, NETO2, NFAT5, NFATC3, NFIB, NFKBIB, NKG7, NNMT, NOP53, NOTCH1, NOTCH3, NPR3, NR2F1, NRXN2, NT5E, NUP85, NUTF2, OPN3, P2RX5, PCK1,
PCOLCE2, PGGHG, PLAAT3, PLCB1, PLIN1, PNMA2, PPL, PRAME, PRF1, PROM1, PRSS21, PTGDS, PTP4A3, RALGDS, RARRES1, RFC5, RHOB, RND3, RRP8, RTN3, S100A8, SCARA3, SCGB1D2, SCGB2A2, SCRG1,
SDC3, SERPING1, SLC16A1, SLC1A3, SLC22A4, SLC2A5, SLC5A6, SLC7A5, SLPI, SOX10, SOX9, SPARCL1, SQOR, SRGN, SRPX, STAB1, STC2, STK32B, STK39, SYNM, TARP, TCF7L2, TDRD12, TENM1, TGM2,
TIMP4, TKTL1, TLE1, TMEM100, TPP2, TSC22D1, TSPAN13, TSPAN7, TXNIP, UBR2, VTCN1, VWA8, VWF, WSB1, WWC3, XK, ZBTB16, ZMYM2, ZNF423, ZNF532, ZW10

Set: Liothyronine
